Organism: Homo sapiens
Source: Enrichr library Sciplex Drug Perturbation Signatures 2025
Set type: genes differentially expressed after treatment with a drug or compound
Resource: https://jaspar.elixir.no/

Up-regulated or higher (499):
AASDH, ABCA2, ABCA7, ABCB1, ACACA, ACBD6, ACIN1, ACVR1, ACVR2B, ACYP2, ADAMTS6, ADGRB3, ADGRL1, ADIPOR2, AFDN, AFF1, AFG3L2, AGAP3, AGFG1, AGO3, AHI1, AK1, AKR7A2, AMBRA1, ANK1,
ANK3, ANKRD13D, ANKRD28, ANO6, ANXA11, APIP, APPBP2, AQR, ARFGEF1, ARG2, ARHGAP12, ARHGAP18, ARHGEF12, ARID1A, ARID3A, ARL15, ASPSCR1, ATP11A, ATP11B, ATP2B1, ATP6V1E1, ATRX, ATXN7L1, AURKAIP1, B4GALT5,
BABAM2, BACH2, BAZ1A, BAZ2A, BAZ2B, BCAS3, BCL7A, BCOR, BMAL2, BNIP3L, BRI3BP, BST2, BTBD7, C2CD3, CA12, CAB39, CAMK2G, CAMKMT, CAND1, CAPZB, CASS4, CCDC14, CCDC91, CCNT1, CCT3,
CCT7, CD164, CD2AP, CD53, CD81, CDC42BPA, CDH12, CDK13, CDKAL1, CDYL, CENPT, CEP89, CFAP70, CFH, CHCHD3, CHD1, CHD4, CLASRP, CLCN3, CLCN6, CLIP2, CLTC, CLYBL, CNOT1, COG5,
COX8A, CPED1, CSDE1, CSNK2A2, CTPS1, CTSB, CTSD, CUX1, CWC27, DAPK1, DARS1, DCAF6, DCAF7, DCBLD2, DDIT3, DDX24, DECR1, DENND4A, DENR, DIPK1A, DMTF1, DNAJC7, DNAJC8, DNM1L, DOCK8,
DRAM2, DYNC2I1, ECI1, EIF2S3, EIF3K, EIF4G3, ELOVL6, EMSY, ENO1, EPB41, EPC1, ERMP1, ESCO1, EXOC6B, EZH2, FAM120A, FAM193A, FANCL, FARS2, FASN, FAT1, FBXL12, FBXL17, FBXL19, FLOT1,
FLVCR1, FNBP1, FNDC3B, FOXJ3, FRRS1, FRYL, FTH1, FTL, GAB3, GABRG3, GALNT2, GALNT5, GAPDH, GATA2, GFPT1, GFRA1, GLIS3, GNAQ, GOLGA4, GOLGA8A, GOLPH3, GOLPH3L, GPATCH8, GPC6, GPD2,
GPR107, GRB2, GRPEL1, GTF2F2, GTF2H1, H3-3B, HADHA, HBE1, HDAC2, HELZ, HIP1, HLTF, HMBOX1, HMGN1, HSDL2, HSPA5, HSPG2, HSPH1, IDH2, IGF1, IL1R1, IL20RB, IMMP2L, INPP4A, INPP5B,
ITPR1, JAGN1, JARID2, KARS1, KAT2B, KCNMA1, KDM1A, KDM2B, KDM4B, KDM4C, KDM7A, KIAA1958, KIF11, KIF13A, KIF21A, KIF2A, KIF4A, KLHDC10, KLHL20, KLHL22, KMT2C, KMT2E, KPNA6, KPNB1, KRT18,
KRT8, KTN1, KYNU, LAMP1, LAPTM5, LARP1, LDHA, LDLR, LETMD1, LLGL2, LNPK, LOC112694756, LONP1, LPGAT1, LRBA, LRIG2, LRP12, LRRC58, LUC7L, LYPLAL1, MACF1, MAGT1, MALRD1, MAP2K1, MAP2K5,
MAP7, MARK3, MAVS, MBNL2, MBTD1, MCM4, MDM4, MED13L, MEF2C, METAP1D, METAP2, MFHAS1, MIDEAS, MKRN1, MOGAT1, MROH1, MTR, MYO18B, MYO9A, NADK2, NAV1, NBAS, NBEAL1, NBR1, NCOR1,
NEBL, NEMF, NFATC2IP, NFATC3, NHSL3, NIPSNAP2, NKAP, NKIRAS2, NMT1, NMU, NOL10, NOSTRIN, NPLOC4, NRBP1, NT5C2, NUB1, NUCB1, NUCKS1, NUFIP2, NUP35, NUP62, NVL, ODR4, OGA, ORAI2,
P4HA1, PABPC1, PAPSS1, PCED1B, PDCD2, PDE7A, PDLIM5, PDS5A, PDSS2, PDXK, PFKFB4, PGRMC2, PHACTR2, PHF20, PHF21A, PHGDH, PHTF2, PIP5K1B, PKM, PKN1, PLA2G12A, PLD3, PLOD1, PMEPA1, PMS2,
POGLUT3, PPM1B, PPP4R3B, PRKCA, PRKDC, PRKN, PRPF38A, PRRC2B, PSMA4, PSMB1, PSMD1, PSMD5, PTGES2, PTPRK, PXDN, QTMAN, RAB27B, RAB5A, RAD23A, RAD51B, RALGAPA1, RAPGEF2, RBM33, RBM6, RCC1L,
RFX2, RHAG, RHOBTB3, RHOQ, RIC8B, RMDN3, RNF213, RNF24, RPN1, RPS20, RPS24, RPS3, RPTOR, RRP1B, RSRP1, SAMD1, SAMTOR, SAP130, SCD, SCN9A, SEC23IP, SEC24D, SEC63, SENP1, SENP6,
SERBP1, SFSWAP, SHLD1, SIK3, SLA2, SLC25A16, SLC25A37, SLC2A1, SLC2A3, SLC30A6, SLC38A12, SLC39A7, SLC6A6, SLC6A8, SLC7A11, SLC7A5, SLCO2B1, SMC3, SMIM44, SMYD3, SNRPD2, SNRPD3, SNX25, SNX29, SOBP,
SORBS1, SORCS1, SORT1, SP3, SPIRE1, SPTBN1, SPTSSB, SRPK2, SRRM1, SS18L1, SSH1, SSH2, SSRP1, STAM, STAU2, STK38, STRN, STT3B, STX3, STXBP4, SUMF1, SUN1, SYCP2, TAF15, TAPBP,
TARBP1, TAX1BP1, TBC1D22A, TBC1D5, TES, TFF1, TFR2, TGFBR3, THADA, TLE5, TLN1, TM9SF3, TMEM135, TMEM161A, TMEM161B, TMEM164, TMEM167A, TMEM59, TMOD3, TNPO3, TOM1L2, TOPBP1, TOR1AIP1, TOR1AIP2, TPM3,
TPM4, TPX2, TRA2A, TRAPPC9, TRIM24, TRIM27, TRIM44, TRIT1, TTBK2, TTLL12, TULP4, TXNDC12, TYW1B, UBA6, UBAP2, UBE2E1, UBE2H, UBE2L3, UBE3C, UBR2, UCHL5, UQCRH, USP14, USP48, VMP1,
VPS26C, VPS41, WAC, WAPL, WNK1, WT1, XPO1, XPO6, YIPF2, YWHAB, ZBTB44, ZDHHC24, ZFHX3, ZFYVE28, ZMIZ1, ZMYM1, ZNF207, ZNF346, ZNF592, ZNF638, ZNF652, ZNF69, ZNF800, ZRANB2

Down-regulated or lower (500):
AAGAB, AAK1, ABCC4, ABHD2, ABL1, ACBD3, ADAM10, ADAMTS3, ADGRE2, ADGRV1, AGAP1, AHCTF1, AHCYL2, AKAP1, AKAP11, AKAP8L, AKIRIN1, ALDH1A2, ALG13, ANKRD11, AP1G1, ARB2A, ARHGAP21, ARHGAP6, ARID4B,
ARMH3, ASCC2, ASF1B, ASL, ASPH, ASPM, ATAD3A, ATG13, ATG7, ATL2, ATP1A4, ATP5F1B, ATP6V0A1, BCL2L1, BCL6, BCR, BIRC6, BMPR2, BRAF, BRCC3, BRIP1, BTF3L4, BZW2, CA8, CADM2,
CALR, CALU, CAPRIN1, CAVIN1, CBX5, CCDC12, CCDC47, CCDC57, CCDC6, CCND3, CCNI, CCT6A, CD44, CD46, CDC27, CDCA8, CDK12, CDK6, CDR2, CENPF, CENPP, CEP192, CERS6, CERT1, CHCHD2,
CHD7, CLIC1, CLIP1, CMIP, CMSS1, CMTR1, CNKSR3, COA1, COLGALT2, COP1, COX10, COX4I1, CPSF1, CR1L, CREB3L2, CREB5, CRPPA, CSE1L, CTCF, CTNNB1, DCHS2, DCP2, DDX46, DENND1A, DENND4C,
DHDDS, DHRS7B, DHX15, DHX36, DIAPH1, DIAPH3, DLG1, DLGAP3, DNAJC6, DNM1, DNMT1, DYNC1LI2, E2F3, ECHDC1, EEF1A1, EGFL7, EIF2AK3, EIF2B3, EIF2S2, EIF3H, ELF2, ENOSF1, ENOX2, EPN1, EPS15,
ESRRB, EXOC4, FAM133B, FAM135A, FAM168B, FAM171A1, FAM20B, FAM222B, FANCC, FANCD2, FAR1, FBXL13, FBXO17, FBXW7, FDFT1, FGF13, FHIT, FKBP5, FNBP4, FOXO3, FPGS, FRS2, GAB2, GAN, GARRE1,
GART, GATAD2B, GBE1, GDI2, GDNF, GEMIN5, GFOD1, GFOD2, GGA2, GGT7, GMPR, GNB1, GOLGB1, GOLM2, GPBP1, GPBP1L1, GPC5, GPHN, GSE1, GTF2B, H2BC11, H3C4, HBG2, HBS1L, HDLBP,
HEATR1, HECTD4, HERC1, HIPK2, HIPK3, HNRNPA3, HNRNPC, HNRNPF, HNRNPLL, HOOK3, HPCAL1, HSP90AA1, HSP90B1, IARS1, IGF2BP2, IGF2BP3, INO80, INTS4, INTS7, IQGAP1, ITFG1, JAK1, JMJD1C, KANSL1, KAZN,
KCMF1, KCNQ5, KDM3B, KDM5B, KHDRBS1, KHSRP, KIAA0319L, KIDINS220, KIF14, KIF18B, KIF1B, KMT2A, KNL1, KPNA4, LARP1B, LARS1, LBR, LCORL, LIMS1, LRP5, LRPPRC, LSM14A, LTBP1, LYRM7, MAML2,
MANBA, MAP3K3, MAP3K5, MAPK8, MAPK9, MARCHF6, MBD4, MBOAT2, MCM7, MED12, MED15, MEIS2, MELK, MFGE8, MICAL2, MIER1, MKI67, MKLN1, MLLT10, MLXIP, MMAB, MMS22L, MOB3B, MRPL13, MSI2,
MTFR1, MTHFD1L, MTREX, MUSK, MYEOV, NAA25, NAP1L4, NARS2, NCAPG2, NCOA2, NCOA4, NCOA6, NDUFAF2, NDUFS4, NEK1, NFE2L2, NFX1, NFYC, NIPBL, NLN, NOC2L, NOL4L, NOL9, NOP58, NPM1,
NPTN, NR3C1, NR6A1, NRDC, NSD3, NSMCE2, NT5C3A, NT5DC3, NUMB, NUP43, NUP62CL, NUSAP1, ODF2, OSBPL3, OSBPL8, P4HB, PAPOLG, PBRM1, PCDH9, PDE3B, PDIA5, PDS5B, PEX6, PIGU, PIK3R4,
PKN2, PKP4, PLCL1, PLEKHM2, PLIN4, PLSCR1, PNN, POLK, POLR1B, POLR2A, POT1, POU6F2, PPIB, PPP1R12A, PPP2R2A, PPP4R1, PPP4R3A, PPP6C, PPP6R3, PRDM2, PRKAR2B, PRMT3, PRPF38B, PSMB2, PSME4,
PSPC1, PTPN12, PTPN7, PUM2, PUS7, PWWP2A, QSER1, R3HDM1, RAB11A, RAB11FIP1, RAB1A, RAB3GAP2, RAB7A, RACK1, RALY, RAP1A, RAP1B, RBM10, RBM15, RBM20, RC3H1, RCC2, RFWD3, RFX7, RHOH,
RLF, RMND5A, RNF10, RNF168, RNGTT, ROBO2, ROCK2, RORA, RPF2, RPL18, RPL30, RPLP0, RPLP2, RPS14, RPS6KA3, RPS6KC1, RPSA, RRAS2, RREB1, RTN3, RUNX1, RUVBL2, RYBP, S100PBP, SAFB,
SAMD4A, SASS6, SCAF11, SCARB1, SCFD2, SCLT1, SELENOF, SELENOI, SEPTIN6, SERGEF, SERPINA2, SETD2, SETD5, SFTPA2, SGMS1, SHLD2, SIL1, SIN3A, SKA2, SKAP2, SLC1A5, SLC25A21, SLC25A33, SLC25A36, SLC25A42,
SLC35D4, SLC38A1, SLC38A9, SLC39A11, SLC3A2, SLTM, SMAP2, SMARCA4, SMC1A, SMYD2, SNAP29, SND1, SPAG9, SPATA17, SPATS2, SPG11, SPIDR, SREBF2, SRPK1, SRRM2, SSBP2, SSR3, SSX2IP, ST3GAL2, STIP1,
STK11, STMN1, STRBP, STRIP2, SUFU, SUPT3H, TAF1, TAF12, TAF2, TAF4B, TAOK3, TASOR2, TCAF1, TCAIM, TCERG1, TCF12, TEX10, TFCP2, TFPI, TGOLN2, THUMPD3, TIAM2, TMC6, TMCC1, TMEM131L,
TMEM181, TMEM50B, TMPO, TNFRSF10A, TNPO2, TONSL, TOP3B, TPR, TRAK1, TRAPPC10, TRAPPC8, TSC22D2, TTC21B, TTC7B, TUBA1B, TUBA1C, TUBB, TUT4, TXNIP, UBE2K, UBE2R2, UBE4B, UBR1, UBR5, UROD,
USO1, USP32, USP45, UTP18, VASP, VKORC1L1, VPS13D, VTA1, VWA8, WASF2, WDR26, WDR27, WDR70, WRN, XRCC2, YY1AP1, ZDHHC3, ZDHHC7, ZFAND3, ZFPM2, ZFYVE9, ZMYND8, ZNF260, ZNF367, ZNF496

Gene set: K562 MESNA 1ΜM 24H
